Organism: Homo sapiens
Source: Harmonizome dataset GEO Signatures of Differentially Expressed Genes for Viral Infections
Set type: virus perturbation
Association: gene-virus associations by differential expression of gene following viral infection
Measurement: gene expression by microarray

Increased expression (300):
RTP4, IRF1, APOL1, NFIL3, TMEM140, TARS1, MORC3, DDX60L, SP100, MT1X, ZNF200, BCL2L14, TMEM40, NOD2, CNP, SLC18B1, ZNF250, LGALS9C, HSH2D, UBQLNL, PCGF5, ZFYVE26, XIAP, GRK3, FAM8A1,
RNF19B, HPN, LSM2, PSME2, SCYL3, ATAD3B, BNIP2, IFITM2, MICB, SAMD9L, RNU12, CEACAM1, MID2, PHAF1, NLRC5, FMR1, AMBRA1, LINC00623, MYD88, CAPG, PRKRIP1, PRRG1, FBXO7, DTX3L, PURB,
C1GALT1, PARP12, MAGT1, STAU1, TRANK1, WARS1, CFLAR, MT1H, HERC6, CXorf38, SLC25A28, SLC7A6OS, ZNF516, ENTPD6, FAM120C, TMX1, LIMA1, ZNF544, FLJ32255, PARP14, APOBEC3G, APOL2, GTPBP10, STK24, STARD5,
USP42, ZNRF2, ZBP1, VRK2, RASGRP3, INTS12, APOL4, DNAJB14, LGALS9, UBE2D3, TRIM21, PLAAT4, THTPA, TLR3, PABIR3, SAMD8, IFITM4P, YME1L1, ADPRS, NUPR1, KAT2B, SP1, CCDC134, DRAP1, MRPS18C,
GBP4, NAPA, IFITM1, VEZF1, ZNRF2P1, BATF2, VAMP5, TTC38, IFITM3, RBM18, COG5, APOBEC3C, SNX6, XPNPEP1, IFI27L1, ISG20, PTPRA, CSTF3, EFNA1, HCG4, KIAA1217, MBP, CALCOCO2, ID1, PFDN2,
ZNF557, SMG1P1, MSL3B, RIGI, NDUFA9, CTTNBP2NL, FANCA, RICTOR, UGT2B28, GPBP1, OTUD4, TRIM38, FKBP1B, MCL1, ZNF600, SIDT1, STAT1, LOC100506544, LAPTM4A, NIPSNAP3A, AP5S1, MLKL, EFR3A, PHACTR4, DNPEP,
NCDN, SHFL, ALPK1, HLA-J, NUB1, ZNF107, MAPRE2, SPATS2L, NRDC, CSRNP1, IRF9, AP1G1, SLC15A3, CBR3, SEMA4D, TMEM187, CLTRN, SLFN5, APOOL, GYG1, TRIM44, PHF11, CUL5, CDC42EP4, HLA-E,
ADPGK, H2BC20P, SEC11C, TNFRSF11A, SLC6A6, RNF114, PDZD2, CARD6, ERVK13-1, FMNL2, SPATA6L, WASHC4, ZNF281, LARGE1, MTRNR2L6, SCARB2, ELMO2, H3-5, ADAM28, ABCD1, SEL1L, MCUB, IFIT5, SPSB1, NF1,
IFIH1, ZNFX1, AK2, PNPT1, UBE2Z, IFIT3, PLEKHA7, SYCE3, SOBP, IFI35, ADAR, LPIN2, USP18, HOMEZ, SHISA5, C21orf91, RABGAP1L, BTN3A2, PTPRR, ETV7, MT1G, RBM38, PGGHG, SLPI, IFI6,
MRPL40, ISG15, HLA-G, CCT6A2P, FAM234B, GTPBP1, ABAT, ACE2, AKIP1, PPFIA3, PLAC8, ESD, XAF1, MX1, GALT, VPS26C, KCNS3, TRIM22, RNF217, ZNF750, DHX58, ZNF137P, IFIT2, POLR3C, THSD1,
PHYHD1, ASH1L-AS1, CCNYL1, ATP1B1, LAMP3, TMEM62, ETV6, TSTD2, LOC100653247, TMTC1, CD34, CD164, ZC3HAV1, CASP7, GRAMD2B, EPS15, STAT2, HCAR2, SDR42E1, MYCBP2, MOV10, PIGL, SNX7, ANKFY1, USP41P,
UBE2L3, LMBR1, DDX52, SP110, TIA1, SP140, MLLT6, UHMK1, MT1A, HCAR3, DUSP12, TMEM268, TNFSF10, STX17, MICA, HARBI1, STON2, PRKD2, KDSR, CARINH, MIER1, TTF2, CSF1, FAM76B, RBM43

Decreased expression (300):
GLRX5, KLHL12, CLPTM1L, FASTKD1, TIGD5, LINC00667, CDK4, MFN2, HSD17B1, IGSF3, CCDC167, MIB1, G3BP1, RPN2, RPL35A, WDR26, SAMD1, TIMM9, MORC2, IL27RA, TUT4, UGGT2, POGLUT2, TSLIG3A, GATAD2A,
CNKSR3, RCN2, BRI3BP, RAD51C, HSBP1L1, MTAP, BRK1, RANBP9, TST, UBE2MP1, MRPL15, AFG3L2, REPS1, PPIF, LTA4H, MIGA1, MTFMT, GSPT2, EI24, PHKB, UQCRH, ENTR1, ZNF248, RPUSD4, SPIN2B,
PAM16, CBX5, SNX5, TMEM168, ERVMER34-1, LOC730102, C22orf15, LOC407835, TFDP2, DANCR, RANGRF, C5orf24, CNOT6, COX20, ZMYM3, SON, LOC728323, ZNF211, NDUFB9, LOC221272, ACOX1, SLC25A16, TIPRL, USP7, RBM12,
PDXDC1, MTPN, BORCS5, TRNAU1AP, SFXN4, CDYL, IQCB1, AURKA, NAA50, TSR1, RNF113A, ZRANB1, MLYCD, SLC60A2, DONSON, AIMP2, ENTPD4, ARB2A, ZNF74, SS18L1, ARMCX5, PCGF3, ZMYND11, PLEKHJ1, ILF3,
CSRP1, PLAG1, PDCD6, IGFBP2, CISD3, SPATS2, COL4A5, EIF3J, TMUB1, WASHC2C, PSMD1, POLR1D, BNIP3L, APRT, ATP5F1A, ZFP91, AKAP13, TGFBRAP1, NDUFAF7, ZC3H14, PLA2G12A, SLC25A17, MSH3, ZNF827, ALG6,
TUBA1C, MRPL58, CLNS1A, LOC642852, NCAPD2, C17orf58, HAUS2, SFXN5, RSL1D1, HRAS, ATP5MC1, UIMC1, GGACT, SMARCC1, HMGN2P46, SLC9D1, NKAIN3, TLCD3A, JMY, TBC1D14, MECP2, VDR, HSD17B10, HABP4, TMEM177,
FAM120A, PSMG1, COX16, TUBA4A, COPS7A, UFD1, NANS, SLC27A5, CCNH, CYB561, SATB2, FRMD6, RIT1, GOLGA2, COPS6, PPP1CA, RPUSD2, IPO9, ELP5, SLC16A7, SPECC1, COPG1, PWP1, LYPLA1, SEPHS2,
C1orf50, IP6K2, ITM2C, ANKS6, CHAMP1, FBXO21, MRPS25, TAF9B, PPP1R7, LPXN, FAHD1, LOC389831, IMP3, STT3A, MRPL20, GID4, USP39, ABHD2, ARHGAP32, MGMT, FBXL15, ZDHHC20, CANX, PLLP, SLC10A7,
PKNOX1, ANKRD13C, TOMM5, ZFAND5, SETD7, ZNF589, ZFP28, RPL36AL, ATP6V1H, PSMA7, RAB14, RAB7A, LOC439911, NOTCH2, TMEM17, MTR, ACTR3B, TKT, MAPK14, MPST, DAP3, MAPK3, EIF3I, RBBP7, LPAR2,
CDC42BPA, SOS2, CLOCK, TRAPPC8, MAEA, LINC01963, RMND1, INTS9, DCPS, SPEN-AS1, PRDX2, IDE, ANAPC1, OGT, BCAT2, IMMT, HSP90AB1, JAGN1, KCTD20, LIAS, RP9, RPS10, CHMP4B, LEPROTL1, MRPL52,
TGOLN2, LINC02210, EEF2, KLHL8, DAZAP2, PAAF1, SAT2, CPSF1, CRAMP1, IPO8, GOPC, MTDH, TDG, TG, PGM3, RPP21, PRRC1, PCDH20, ALDH6A1, PIGF, TTC3P1, SNX24, SWSAP1, PMS1, DCTN3,
TIAL1, ZXDA, ERLIN2, PLEKHB2, PACSIN2, SLC25A40, ALKAL1, PIGC, NAP1L4, RETREG2, NDUFV3, SERF1B, SNX12, CARS2, PDCD7, DOLK, CTPS1, EPB41L4A-AS1, WDR5, TAMM41, CHMP3, UBTF, FNIP2, MRPS27, TADA1

Gene set: A-CA-04-2009(H1N1)_18Hour_23935999_GSE47960
Study: GSE47960
Link: http://www.ncbi.nlm.nih.gov/geo/query/acc.cgi?acc=GSE47960
